MGS1497 Murine ventricle Gata4 heterozygotes transverse aortic constriction v control GSE5500
Mus musculus, Enrichr library SysMyo Muscle Gene Sets

Study: GSE5500
Set type: genes differentially expressed in disease samples or models against controls
Resource: http://sys-myo.rhcloud.com/

Up-regulated or higher (222):
1110002E22Rik, 2310022B05Rik, Acsl5, Adamts2, Adcy7, AI839979, Akip1, Akr1b8, Ankrd1, Ankrd2, Anxa1, Anxa2, Anxa3, Anxa5, Aopep, Ap1s2, Atp13a3, Bag2, Basp1, Bgn, Capg, Carhsp1, Cavin3, Ccn1, Ccn2,
Ccnd1, Ccnyl1, Cd14, Cd34, Cdk1, Cenpt, Cilp, Ckap4, Clic1, Cnn3, Col14a1, Col15a1, Col1a1, Col1a2, Col4a1, Col4a2, Col5a1, Col5a2, Col6a1, Col6a2, Col6a3, Col8a1, Comtd1, Cox19, Crlf1,
Crlf2, Ctps1, Ctsz, Dbn1, Ddx39a, Dipk2a, Dpysl3, Dsel, Dusp3, Dysf, Efemp2, Eif1a, Elovl1, Emilin1, Emp3, Enah, Endod1, Enpp1, F2r, Faap20, Fam20c, Fap, Fat1, Fbln2, Fbn1,
Fcgr3, Fcrl2, Fez2, Fhl1, Fibin, Flnc, Fndc1, Frzb, Fstl1, Fstl3, Fxyd5, Fxyd6, Gars1, Gask1b, Gba1, Gdf15, Gm13889, Gpx1, Gpx7, H2ax, Hacd4, Haus8, Hbegf, Heatr5a, Hmgn3,
Hspa1a, Hspa1l, Iah1, Dap, Ift122, Igf1, Igfbp7, Ints2, Itga1, Itga9, Itgbl1, Kdelr3, Lamb1, Lgals1, Litaf, Lman1l, Lmcd1, Loxl1, Loxl2, Loxl3, Lpar1, Lrp11, Lsp1, Ltbp2, Lxn,
Ly86, Maff, Memo1, Meox1, Mest, Mfap4, Mfap5, Mgp, Mllt11, Mmp14, Mmp23, Mvp, Mybpc2, Myh10, Myo9b, Myof, Nans, Nid2, Nipsnap3b, Nmrk2, Nppb, Nrep, Nuak1, Nucb2, Nudt18,
Osmr, P2ry6, P3h2, P4ha1, P4ha2, P4hb, Park7, Pcolce, Pdlim1, Pdpn, Pea15a, Pfkp, Phlda3, Pla2g4a, Plekhg2, Plekho1, Pmepa1, Postn, Ppib, Ppic, Ppm1e, Prg4, Prmt2, Pmp22, Qsox1,
Rab29, Rab31, Rab8b, Rasl11b, Rbp1, Rcan1, Rhoc, Rnf115, Rras2, Rrp12, Rtn4, S100a6, Sdc2, Serpina3n, Serpine1, Serpine2, Serpinf1, Sh3bgr, Sparc, Spcs3, Spsb4, Srpx2, St6galnac4, Svep1, Synpo2l,
Tgfb2, Tgfb3, Thbs1, Thbs4, Thy1, Timp1, Tnfrsf12a, Tnfrsf1a, Tpm4, Tril, Trim41, Tspan6, Tspan9, Tspo, Tubb2a, Tyrobp, Uchl1, Uck2, Usp47, Vcan, Xpot, Zmat3
